Organism: Homo sapiens
Source: Harmonizome dataset Tahoe Therapeutics Tahoe 100M Perturbation Atlas
Set type: drug perturbation
Association: gene-drug perturbation associations by differential expression of gene following drug perturbation
Measurement: gene expression by RNA-seq

Increased expression (100):
IGF2 KYNU BACE2 LIMCH1 SAMD4A MACF1 SVIL LPP ATP11A LMO7 ESYT2 MTUS1 IGFBP3 EGR1 DCBLD2 PTPRM BIRC6 SMAD3 ITGA2 MYO1E EIF4G2 COL6A3 GPHN RABGEF1 PDE3A
PDE4D EGFR AKAP12 CALR PTK2 ANTXR2 IGF1R ANXA2 FNDC3B PLAUR SERPINE1 DTNA C3 SLC38A1 CNKSR3 SLC2A3 EPB41L5 PSME4 SEPTIN9 SNX9 ATP2C2 FOS RPS8 MYO5B SETD2
CMIP ERBIN FNIP1 ANKRD37 AKAP13 FHIT PCM1 PPFIBP1 HSP90AB1 TRIO CEMIP ITGB4 TEAD1 TNIP1 KDM4C LAMB3 AGAP1 PAFAH1B1 NFKB1 GCC2 UBE2G1 VMP1 YWHAE HIVEP2 POMP
SLC5A3 MMAB JARID2 WAC GOLGA4 TJP1 JUN LAMC2 SQSTM1 SLC7A11 FZR1 ALCAM SMOC1 ANKIB1 HNRNPA2B1 ATP1B1 APLP2 RUNX1 AHNAK SYNE2 HSPA9 H3-3B SPTBN1 ACSL3 ARIH1

Decreased expression (100):
- HSP90B1 (heat shock protein 90 beta family member 1)
- DOCK4 (dedicator of cytokinesis 4)
- RSAD2 (radical S-adenosyl methionine domain containing 2)
- KANSL1 (KAT8 regulatory NSL complex subunit 1)
- PEG10 (paternally expressed 10)
- DDX60 (DExD/H-box helicase 60)
- WARS1 (tryptophanyl-tRNA synthetase 1)
- RIGI (RNA sensor RIG-I)
- SMYD3 (SET and MYND domain containing 3)
- ITGB1 (integrin subunit beta 1)
- HSPA5 (heat shock protein family A (Hsp70) member 5)
- TXNIP (thioredoxin interacting protein)
- CDC42 (cell division cycle 42)
- IFIT3 (interferon induced protein with tetratricopeptide repeats 3)
- BTG1 (BTG anti-proliferation factor 1)
- MTSS1 (MTSS I-BAR domain containing 1)
- XRN1 (5'-3' exoribonuclease 1)
- CALM1 (calmodulin 1)
- SEC24D (SEC24 homolog D, COPII component)
- ITCH (itchy E3 ubiquitin protein ligase)
- NAMPT (nicotinamide phosphoribosyltransferase)
- SAMD9 (sterile alpha motif domain containing 9)
- LMAN1 (lectin, mannose binding 1)
- DOCK7 (dedicator of cytokinesis 7)
- MXD1 (MAX dimerization protein 1)
- VIM (vimentin)
- GOLPH3L (golgi phosphoprotein 3 like)
- ASAP1 (ArfGAP with SH3 domain, ankyrin repeat and PH domain 1)
- ATRN (attractin)
- DOCK9 (dedicator of cytokinesis 9)
- ZMYM2 (zinc finger MYM-type containing 2)
- AUTS2 (activator of transcription and developmental regulator AUTS2)
- WASF2 (WASP family member 2)
- TMSB10 (thymosin beta 10)
- EP300 (EP300 lysine acetyltransferase)
- YBX3 (Y-box binding protein 3)
- NDRG1 (N-myc downstream regulated 1)
- TVP23C-CDRT4 (TVP23C-CDRT4 readthrough)
- MORF4L1 (mortality factor 4 like 1)
- TMEM87A (transmembrane protein 87A)
- BPTF (bromodomain PHD finger transcription factor)
- WSB1 (WD repeat and SOCS box containing 1)
- ANKRD17 (ankyrin repeat domain 17)
- RASAL2 (RAS protein activator like 2)
- HOOK3 (hook microtubule tethering protein 3)
- NRIP1 (nuclear receptor interacting protein 1)
- SDC4 (syndecan 4)
- PIP4K2A (phosphatidylinositol-5-phosphate 4-kinase type 2 alpha)
- MAGI2 (membrane associated guanylate kinase, WW and PDZ domain containing 2)
- ADAM10 (ADAM metallopeptidase domain 10)
- HMBOX1 (homeobox containing 1)
- RERE (arginine-glutamic acid dipeptide repeats)
- BTBD9 (BTB domain containing 9)
- TAX1BP1 (Tax1 binding protein 1)
- PHLDB2 (pleckstrin homology like domain family B member 2)
- PPFIA1 (PPFI scaffold protein A1)
- TPM4 (tropomyosin 4)
- SRP54 (signal recognition particle 54)
- SOD2 (superoxide dismutase 2)
- CNOT4 (CCR4-NOT transcription complex subunit 4)
- NBEA (neurobeachin)
- NUMB (NUMB endocytic adaptor protein)
- DSCAM (DS cell adhesion molecule)
- WDR45B (WD repeat domain 45B)
- SCAF11 (SR-related CTD associated factor 11)
- TMTC2 (transmembrane O-mannosyltransferase targeting cadherins 2)
- CCNI (cyclin I)
- CBFA2T2 (CBFA2/RUNX1 partner transcriptional co-repressor 2)
- LNPEP (leucyl and cystinyl aminopeptidase)
- PTPN12 (protein tyrosine phosphatase non-receptor type 12)
- FMN1 (formin 1)
- MARCHF6 (membrane associated ring-CH-type finger 6)
- MINDY2 (MINDY lysine 48 deubiquitinase 2)
- CCDC186 (coiled-coil domain containing 186)
- PRKAR1A (protein kinase cAMP-dependent type I regulatory subunit alpha)
- ELL2 (elongation factor for RNA polymerase II 2)
- SAR1A (secretion associated Ras related GTPase 1A)
- PRKCA (protein kinase C alpha)
- ANKRD11 (ankyrin repeat domain 11)
- KDM2A (lysine demethylase 2A)
- TSC22D2 (TSC22 domain family member 2)
- KIAA1671 (KIAA1671)
- IFI16 (interferon gamma inducible protein 16)
- TMEM41B (transmembrane protein 41B)
- NPEPPS (aminopeptidase puromycin sensitive)
- RAB3GAP2 (RAB3 GTPase activating non-catalytic protein subunit 2)
- MYO5A (myosin VA)
- CHCHD2 (coiled-coil-helix-coiled-coil-helix domain containing 2)
- CEP350 (centrosomal protein 350)
- TENT5A (terminal nucleotidyltransferase 5A)
- TNRC6B (trinucleotide repeat containing adaptor 6B)
- PKP4 (plakophilin 4)
- RPL34 (ribosomal protein L34)
- SND1 (staphylococcal nuclease and tudor domain containing 1)
- DGKD (diacylglycerol kinase delta)
- ATG14 (autophagy related 14)
- PPP1R12A (protein phosphatase 1 regulatory subunit 12A)
- STAT1 (signal transducer and activator of transcription 1)
- TANK (TRAF family member associated NFKB activator)
- FBXO34 (F-box protein 34)

Set: Lonafarnib_NCI-H2122
Lonafarnib perturbation in NCI-H2122 cell line (Tahoe Therapeutics)
